Organism: Mus musculus (genes given as human orthologs)
Source: ChEA3 benchmark signatures
Content: genes that go up after a single transcription factor is knocked out, knocked down or overexpressed (GEO study)

Genes (255):
VGLL2, IER3, ATP2A1, UQCRH, B2M, H2BC4, BSCL2, RASL11B, COX7A1, PSMB7, OLFML2B, CDKN1C, TPM2, KCTD10, EPHX1, PPP1R3C, SYAP1, PSAP, MDH2, STBD1, PRDX1, MYOM2, ATXN2, ACTA2, MFN2,
MYH1, TUBB6, ATP6V1B2, ACTN3, CHCHD10, PARK7, GJA5, SYPL1, TMEM109, TPI1, CSRP1, ATP6V0E1, FHL1, IRGM, PGK1, MT-CO2, LPAR4, SSX2IP, PACS2, C1QTNF3, COXFA4, HADHB, PRKACA, NMT1, LAMP1,
PPIA, AMPD1, TMEM176B, PGAM2, RIOK3, CRYM, CAVIN2, MT1A, ENO3, NEU1, ATP5MF, NDUFV3, HSPH1, ASS1, H19, SUCLG1, VDAC3, CCDC47, ACTN2, PDHA1, HSPB8, CCT8, SERINC1, CKM, UBAP2,
UBE3B, VDAC2, TIMM17A, MYF6, HSPB1, TMSB10, ATP6AP1, FARS2, C2CD2L, ATP6V1E1, PSMC3, UBXN1, GRINA, PTGIS, TNNI2, RNASEK, RPLP1, FTH1, IK, BTBD1, MORF4L1, RETREG1, TNNT3, ALDH2, CYC1,
MGP, RPS27L, HSPA9, TFRC, H2BC11, P4HB, DES, PDE4DIP, SDHC, TUBB2B, CRYAB, UQCRC1, MT-ATP6, PGM2, PRNP, TAP2, HPGD, PPP6C, PFKM, CDH15, WSB1, CDKN1A, CCNG1, ATP5F1C, FXYD6,
PSMC5, PHLDA1, NDUFC1, RPL41, CST3, PDIA3, H1-2, GPX3, GABARAP, PSMA4, SLC25A5, ANXA3, ATP2A2, TCEAL5, ADGRA3, TNNC2, USP28, SCCPDH, S100A11, HSPB6, FABP3, USP20, PSMD4, LRRN1, EMC4,
MT-ND4, CAVIN4, TAX1BP1, MYL1, NDUFA10, BLTP3B, INPPL1, EIF4A1, PYGO2, SNX18, ACTC1, KY, CKMT2, COX6C, POMP, YBX1, DYNLT3, CTSB, CDV3, UBE2O, MYL11, GOT2, SLC35B1, SSPN, TUBB4B,
ATP1A1, PSMB2, TNNC1, SOD2, GADD45A, CPE, ILKAP, RGMA, ATP5MC3, PGP, PDLIM3, DNER, HSPA8, NDUFA13, WDR1, SHISA2, ATP6V0D1, MYOM3, TMEM119, IRX3, GPX4, TMEM64, ANXA6, ANXA1, LYPLA2,
RYR1, NELFCD, UACA, IGFBP2, ENO1, JMJD6, SENP2, NRBP2, MGARP, ITM2A, PALMD, ALAS1, MYL4, CHRNA1, ARMCX2, UBB, COX4I1, TNNT1, UQCR11, SOD1, SURF4, PIP4K2A, GPC1, PURB, PSMB6,
ACTR1A, SEC13, TMED9, IVNS1ABP, SLC25A3, MYOM1, NDUFA8, PFN2, CXCL1, PPP1R27, ARMCX1, MT-CYB, IGF2, NFE2L1, ERP29, CITED2, PPME1, CHRNG, LDHA, CDK5R1, HES6, MYH8, MED30, KLHL21, ACTA1,
RABGEF1, MKNK2, COX19, FAM162A, CYRIA

Experiment: GATA4 KO MOUSE GSE66016 CREEDSID GENE 2656 UP
